Organism: Homo sapiens
Source: Enrichr library LINCS L1000 Chem Pert
Set type: genes differentially expressed after treatment with a drug or compound
Resource: https://clue.io/

Up-regulated or higher (92):
IGLV6-57, CCDC59, CHKB, ZKSCAN5, PTPRJ, OR10H2, CALM3, TRPM3, CLEC16A, DYSF, HSPH1, TAF1A, CD44, PPP2R2D, HSP90B1, CILP, INKA2, PPP1CA, LAP3, NNT, DYRK2, CCL25, ALDH4A1, C11orf71, RHOA,
PHGDH, ZNF586, CHD8, GPR107, ANGPT2, IGHM, COL10A1, ELF5, DGCR11, CCNA2, ADH5, CCND2, CEP104, JPT2, MELK, BCL7C, ITGB4, HNF4G, C1orf116, APBA1, ODR4, HOMER2, ADAMTS7, C5, RITA1,
PTPRF, ZNF83, KLHL21, BRD3OS, ZNF821, BATF, TFPI, EIF1AX, NPTN, NREP, DSG2, ZC3H7B, AICDA, UTP14A, FOXC2, POU5F1P4, BSPRY, GYG2, SZRD1, HEMK1, APOE, KLHL26, GEMIN4, AURKA, PRCP,
SH3BP5, KCNF1, PTPN21, EN1, RAD50, C1orf35, AASS, NPHP4, P4HA2, H2BC4, BTD, PRY, ATP11A, DICER1, ALG12, UGCG, NUDT21

Down-regulated or lower (28):
CLUL1, ARHGEF17, ASGR1, PGM1, CALM1, PDE4DIP, KIF14, PRKACA, FCER2, CENPN, ATP9A, KPLCE, HAUS7, CHEK2, NGRN, NPAT, METRN, ENDOU, CACNB1, CAPG, ASMT, CAPRIN2, RSRP1, DPT, AURKA,
DOCK6, FBRS, ADAM17

Set: CPC006 HEPG2 6H-arachidonyl trifluoro-methyl ketone-80.0
